Organism: Homo sapiens
Source: Enrichr library LINCS L1000 Chem Pert
Set type: genes differentially expressed after treatment with a drug or compound
Resource: https://clue.io/

Up-regulated or higher (34):
ARL2BP ARMH3 ASIC2 BMP15 BSPRY CDV3 CHMP6 CLOCK COL4A3 DICER1 DR1 DVL1 FOXC2 GAPDH HCG4B HSP90B1 HSPH1 IGHM IL27RA IMPG1 LYRM1 MELK P4HA2 PHGDH PTK2B
RHOV SH3BP5 SPTAN1 TSEN2 UBE3B UTP14A VPS26C ZFP36 ZNF586

Down-regulated or lower (52):
- ABI2 (abl interactor 2)
- ABL1 (ABL proto-oncogene 1, non-receptor tyrosine kinase)
- ALDH4A1 (aldehyde dehydrogenase 4 family member A1)
- ALDH9A1 (aldehyde dehydrogenase 9 family member A1)
- ALDOA (aldolase, fructose-bisphosphate A)
- ANKRD2 (ankyrin repeat domain 2)
- APMAP (adipocyte plasma membrane associated protein)
- ASAP2 (ArfGAP with SH3 domain, ankyrin repeat and PH domain 2)
- ATF5 (activating transcription factor 5)
- ATP2A3 (ATPase sarcoplasmic/endoplasmic reticulum Ca2+ transporting 3)
- ATXN10 (ataxin 10)
- BAD (BCL2 associated agonist of cell death)
- BAZ2A (bromodomain adjacent to zinc finger domain 2A)
- CALM3 (calmodulin 3)
- CASKIN2 (CASK interacting protein 2)
- CBLL1 (Cbl proto-oncogene like 1)
- CCDC81 (coiled-coil domain containing 81)
- CDC14A (cell division cycle 14A)
- CDC14B (cell division cycle 14B)
- CETN3 (centrin 3)
- CIAO3 (cytosolic iron-sulfur assembly component 3)
- CLEC1B (C-type lectin domain family 1 member B)
- CLSTN1 (calsyntenin 1)
- CPNE6 (copine 6)
- CRB1 (crumbs cell polarity complex component 1)
- DEGS1 (delta 4-desaturase, sphingolipid 1)
- DHX9 (DExH-box helicase 9)
- DUSP7 (dual specificity phosphatase 7)
- ENPP1 (ectonucleotide pyrophosphatase/phosphodiesterase 1)
- GMNN (geminin DNA replication inhibitor)
- GNG5 (G protein subunit gamma 5)
- GYS1 (glycogen synthase 1)
- GZMK (granzyme K)
- HLA-DMA (major histocompatibility complex, class II, DM alpha)
- HLA-DRA (major histocompatibility complex, class II, DR alpha)
- KAZALD1 (Kazal type serine peptidase inhibitor domain 1)
- KRT31 (keratin 31)
- LINC01565 (long independently transcribed non-coding RNA 1565)
- MAPKBP1 (mitogen-activated protein kinase binding protein 1)
- MOG (myelin oligodendrocyte glycoprotein)
- NRIP3 (nuclear receptor interacting protein 3)
- NUP133 (nucleoporin 133)
- OXA1L (OXA1L mitochondrial inner membrane insertase)
- P2RY13 (purinergic receptor P2Y13)
- PHKB (phosphorylase kinase regulatory subunit beta)
- RACK1 (receptor for activated C kinase 1)
- STAT5B (signal transducer and activator of transcription 5B)
- TAPBPL (TAP binding protein like)
- TMEM230 (transmembrane protein 230)
- WEE1 (WEE1 G2 checkpoint kinase)
- ZNF821 (zinc finger protein 821)
- ZNF83 (zinc finger protein 83)

Gene set: CPC012 PHH 24H-BRD-A20697603-10.0
